Gene list: PSMD4
Species: Homo sapiens
Database: Harmonizome dataset CM4AI KOLF21J CRISPRi Gene Perturbation Atlas
Description: proteasome (prosome, macropain) 26S subunit, non-ATPase, 4. The 26S proteasome is a multicatalytic proteinase complex with a highly ordered structure composed of 2 complexes, a 20S core and a 19S regulator. The 20S core is composed of 4 rings of 28 non-identical subunits; 2 rings are composed of 7 alpha subunits and 2 rings are composed of 7 beta subunits. The 19S regulator is composed of a base, which contains 6 ATPase subunits and 2 non-ATPase subunits, and a lid, which contains up to 10 non-ATPase subunits. Proteasomes are distributed throughout eukaryotic cells at a high concentration and cleave peptides in an ATP/ubiquitin-dependent process in a non-lysosomal pathway. An essential function of a modified proteasome, the immunoproteasome, is the processing of class I MHC peptides. This gene encodes one of the non-ATPase subunits of the 19S regulator lid. Pseudogenes have been identified on chromosomes 10 and 21. [provided by RefSeq, Jul 2008] (NCBI Entrez Gene Database, 5710)
Set type: gene perturbation
Association: gene-gene perturbation associations by differential expression of gene A following perturbation of gene B
Measurement: gene expression by RNA-seq

Increased expression (413):
ARHGAP33, IPCEF1, PPFIA2, ELMO2, SLC35G1, PITPNM3, GLUD2, MCEE, HMGCL, PRICKLE2, EMC10, CNTNAP3B, ATXN1, SMIM10L2B, LRCH4, MSS51, LMO1, PID1, FRMD8, VSTM2L, RNF166, FDXR, SLC16A14, LRRTM1, C1orf54,
ZNF502, NUAK2, CUL4B, TRIAP1, MVD, RELL2, P3H4, KIRREL2, RFESD, CDH7, NAB1, EPAS1, ADCK1, ASF1A, DUXB, CEP63, FBXL2, NIPSNAP3A, SLC26A6, SLC26A9, GOLGA2, SDC4, GRIN2B, BRF1, CDK18,
C1S, NPIPA5, HIPK1, LRSAM1, TMEM140, MCOLN2, CIART, MYO1H, C6orf120, DNAH2, PLA2G10, ANKH, TSPEAR, SLC10A7, C6orf89, ZNF264, SNTG1, GORASP1, FOXL2NB, KCNE5, MOAP1, VAMP1, ARHGAP11A, ZNF883, TOB1,
TNIP1, FABP7, MED19, RCCD1, HYKK, C11orf86, REL, PARP11, TNS4, ANKZF1, SDF4, PARM1, RGL1, LIPT2, NXT2, NXT1, RABL2B, THSD7B, RGMB, SLC1A1, SLC2A8, DUSP4, EDARADD, CADM1, PIM3,
AK5, BEND6, SLC48A1, PPP2R2C, MAP6D1, LGSN, TMEM116, ABCB10, DUSP18, TOR1AIP1, RNF185, ANKRA2, MRC2, MYB, BANP, YPEL3, GARIN5A, CFAP161, JHY, TENT5D, MEIOC, H2AC11, H2AC7, PEDS1, ZNF875,
MATCAP2, EEIG1, THAP12, ALDOA, SLC7A14, MMUT, GRK2, UTP25, ARSL, KHDC4, PRXL2B, KMT5A, H2BC4, UPK3A, LIPG, RBBP9, SLC35D2, RNASE4, LRFN2, LRFN1, PEX3, RRAGA, PTPRT, MOSPD3, SULT4A1,
MICAL2, PLEKHG5, CCDC110, FER1L5, MTRF1L, PIGA, PIGT, DZANK1, AHNAK, PPP1R15B, PTPRO, SLC25A16, ZNF28, RANBP3, PRRT4, TRMT5, RASAL3, POLD1, GLI4, MTMR14, NTPCR, TPTE, NHLRC2, CDK3, TRIM65,
CYP2F1, PRRG3, PEX12, KCNG3, GOLGA6L9, CUL7, TVP23A, TACSTD2, PNPLA2, GPAM, NANP, LRRC40, TFG, OGDH, IGFBP3, BTN2A2, DCTN5, RBFOX3, PLEKHF1, CERS3, GANC, EBLN2, ULK2, LHFPL3, GDAP2,
EBF1, TFAP2C, BAIAP2, NRP2, GDPD5, CHST14, SEC22A, PLOD3, WNT2B, PTPN3, DOCK8, TSPAN18, DIABLO, GNG2, ANKRD50, TBPL2, CCDC9, MBOAT1, PXMP4, LAYN, ZNF33B, TMEM50B, SLAIN1, CDH11, TBC1D9B,
SNURF, KLK10, SNAPC5, CALB1, ENTPD1, CEP112, THAP1, PHF8, EFHD2, CTC1, SPATA1, PTRH1, TEX14, QDPR, RHOT2, F11, F12, FAHD1, MUC4, PBK, RELB, KLK8, LASP1NB, SWSAP1, TMEM64,
TROAP, OAZ3, FAM20A, RASGRP1, NDE1, MARVELD1, ZNF619, POPDC3, ZNF394, ZNF391, SLC35E4, DCAF11, APLP1, SYT4, CSTF2, RIMS4, MAP1S, MAGEH1, TCN2, DENND2C, SHANK3, ANGPTL1, NEFH, TEX22, B3GAT2,
TMEM222, GRM7, TMEM184C, GSDMB, RHOU, LRRC23, SGSM3, FXYD7, GALT, RDH13, AXIN2, AMPD3, TBL3, C10orf88, SLC17A9, MYNN, RNF146, BAG3, POMT1, EDC4, MOXD1, PAH, USP31, THRB, PUS3,
DUS4L, LRRC37A3, C19orf84, PRRX2, CD27, YBX2, NCOA6, NAP1L2, GPR141, TFAP4, TJAP1, SPRYD3, MTM1, HGSNAT, CD302, MSL3, C22orf23, INSL3, FAM227A, CHMP6, COL5A3, NOL11, ARRB1, GTF3C4, PASK,
DCDC2C, UNG, ZBED5, RAD21, CUTA, FBXO22, PRKG1, USP9X, BANF1, UBAC2, SLC24A3, KANSL1, PDCD4, STIM1, HS6ST3, STX17, LIPA, DDX54, KCNB2, UBR2, TSC1, KRIT1, ZNF429, NAT14, DHX34,
ANAPC5, ARID2, FLNB, RNF170, BCAS3, MSH4, P4HA3, ATG4A, GATM, H2AC14, C16orf96, TRMT13, DMAC2L, MNMIP1, FAM184A, CMPK1, OGG1, KLHL11, H4C8, ARMC2, CCR5AS, SYNM, EXOC3, GPR137, NOSIP,
THOC5, OPA3, BBIP1, HNF4G, DEPDC4, ANKAR, FCHO2, SERPING1, FAM228B, TAF1A, TMEM170B, TEX15, VWA2, TTC39B, UNC119B, VIPAS39, KLF6, PARD3, MRTFB, MMP16, RPL39, LCORL, RALGAPA2, CDK8, TNKS,
AKAP7, ZBTB1, ANKRD36, CTNND2, PPIP5K2, SLC7A1, ARPC5L, VAV2, S100A13, PPP2R5C, MBD2, PHF6, SPINT1

Decreased expression (278):
MRPS30, DAD1, USP39, RALGPS1, POU3F1, GNAS, ERC1, MPRIP, ABCC1, EEF1G, CACNA1C, BAG5, TCP1, SNX27, MRPS12, NUBP2, ARPC3, PREX2, DFFA, AIRIM, ARB2A, TGFBR1, NSUN6, UIMC1, MARCHF5,
IGBP1, MCU, TMEM14C, LYRM4, CDK4, NUP133, DPH5, AFDN, PRPS2, CAMK2G, SYN3, LTBP1, NAA10, MMS19, LAMTOR2, MTIF3, TMCC1, TNPO3, LAMTOR5, NR2F6, PSMA5, PRDX6, SEC31A, FAT3, ADNP,
RPS19, NET1, DNAJB14, MYSM1, API5, ATP5MC3, ARPC5, MZT2B, DDX50, MRPL32, EZH2, HTR1F, CMTM4, PRKCZ, NSFL1C, CACNA1B, LAGE3, HUWE1, TLE4, BARD1, HNRNPH3, TIMMDC1, PRKAB2, HOMER3, RFTN1,
FMN2, EDEM3, GCDH, MOCS1, EEF1E1, ZNF551, FBXL6, TNS3, SNX9, TNNI3, WASF3, UNC13A, PEX10, SIKE1, CASP2, CYP2U1, AQR, ZDHHC5, ZNF710, PDLIM2, DRAM1, ORAI3, SNX4, ZNF880, TMEM26,
DRC2, PIP5K1C, SP110, UFL1, DPP8, ZMYM6, NTHL1, TSPAN4, SLC71A2, SCAMP3, TRIOBP, ZC3HAV1, CEP170B, ENTREP3, POGLUT2, PRXL2C, H1-2, DIPK1A, ODR4, SGO1, HTATSF1, FAM13A, ST6GALNAC4, RUSF1, MRPS35,
KIZ, PEX2, MIER2, GSPT2, AP1B1, SNRPB, ZNF586, AR, SEC23IP, GCLM, PAK2, CATSPER2, METTL6, SFPQ, ITPR3, MRPL37, PRR3, BPHL, GREB1, GPR180, DMC1, SCYL3, C1orf52, ZNF212, PAMR1,
PHLDA3, NOP2, CDT1, TMEM161B, NAF1, MYBBP1A, HSD17B12, RNLS, RB1, OTUD7A, YDJC, GALK1, RBSN, FUNDC2, DNAJC25, SMNDC1, ARL16, MTCL2, CMTM8, ACD, TRMT2B, CCDC57, LRRC41, FHDC1, ZSCAN10,
POLR3E, PDPR, ARCN1, CYTH2, PSMD10, ANKDD1A, RIMKLA, ALG6, CPLX2, FBXO17, SCHIP1, SUGCT, OSGEPL1, RRP1, AHCTF1, FAM20B, B3GAT1, ARG2, USP6NL, EMP2, RAB5C, RANGAP1, ZNF844, SAMD8, GFM2,
SLC18A2, ARMCX4, MAP2K2, MARVELD2, SURF6, GMPPA, UROS, POLH, IFT52, FTSJ3, SPTSSA, LOXL1, COPB2, EMC4, SESN2, TBL2, MANBA, TCEAL5, ZNF311, MAST4, CD63, CYTL1, CPSF4, SMO, FER,
LRRIQ1, ZC3H7A, RNF4, BLOC1S5, TTC4, AGBL5, JMY, TSHZ2, ATP2A3, POLR1E, GPX1, PAK1, CSRP2, CCNB1IP1, TPM3, AK3, BLOC1S4, ASAH1, UBE2G2, CFAP20DC, ROMO1, SLC25A4, ARIH2, PPP2R2B, COA4,
CLTA, SPRY1, SLC25A33, SRSF10, EIF6, FAM117B, ELAVL1, NBAS, PET100, TMEM65, SNX14, NUDCD1, RUFY3, HECTD1, SNTB2, GPR173, TSPAN6, NAP1L1, TMOD3, GTF2A2, BICD1, THYN1, PUDP, TOMM22, MT1X,
XRN2, RBM8A, RAB34
